# TP63 KD HUMAN GSE20286 CREEDSID GENE 2453 DOWN

Organism: Homo sapiens
Source: ChEA3 benchmark signatures
Content: genes that go down after a single transcription factor is knocked out, knocked down or overexpressed (GEO study)

Genes (262):
ACD ACTN1 ADAM15 ADAM8 ADGRG1 AGPAT1 AKAP12 AKIP1 ALDH1B1 AMIGO2 AMOTL2 ANGPTL4 AOX1 APOBEC3C ARAP3 ARHGDIA ARHGEF2 ASAP1 ATOSB B4GALT1 BCL2L1 BDKRB1 BDNF CAMK2N1 CAMTA2
CCN1 CCN2 CCNF CD70 CDA CDC42EP1 CDC6 CDH4 CDK2AP2 CDT1 CEL CENPT CHAC1 CLCF1 CLIC3 CNN2 CNN3 COL4A1 COL4A2 CRCT1 CREB5 CSF3 CSRP1 CXCL8 CYFIP2
DDB2 DGKA DHRS3 DUSP4 DUSP5 DUSP7 EFHD2 EHBP1L1 EHD4 EIF2S3 EMP3 EPHA2 EPPK1 ERCC1 ETV4 ETV5 EVI2A F3 FADS2 FADS3 FANCG FBXW11 FDXR FHOD3 FLNA
FLNB FOSL1 FOXA1 FPGS FSCN1 FST FSTL3 FUT1 FXYD5 GDF15 GJA5 GM2A GNG11 GNG4 GPRC5A GRAMD2B GSDME HBEGF HMGA1 HMGB3 HNRNPUL1 HOMER3 HPCAL1 HYI IER3
IGFBP6 INCENP INPP5D IRF9 ITGA3 ITGA5 ITGB2 ITGB5 IVL KCNN4 KIRREL1 KRT18 KRT8P12 L1CAM LAMA3 LAMB3 LAMC2 LARP6 LDAF1 LIN37 LIPE LIPG LPXN LSM2 LTBP2
LY6E MAFF MAP1S MAP7D1 MAPKAPK3 MCM5 MED24 MELTF MEPCE METTL25B MICAL2 MISP MOCS3 MOK MPHOSPH8 MRPL52 MST1R MTMR11 MUS81 MYL9 NPPC NT5E NUPR1 NUTF2 OGDH
OSBP2 OSMR PDLIM7 PEX6 PHLDA1 PITPNC1 PITPNM1 PKMYT1 PKN1 PLAC8 PLAU PLAUR PLEC PLEK2 PLEKHA6 PLOD3 PLXNA2 PMAIP1 PMEPA1 POLM PPID PPP1R14B PPP2R3B PRICKLE3 PROCR
PSD4 PSPH PTAFR PTGES PTK2B PTK7 PUS1 PVR PXN QARS RAB32 RAB3D RABL2A RAC2 RAP1GAP2 RAPGEF1 RHOBTB2 RHOF RNASEH2A RPS6KA1 RRAS RTEL1 SEC62 SERPINE1 SERPINE2
SERPINH1 SH2D2A SH3TC1 SLC10A3 SLC1A4 SLC29A1 SLC47A1 SLC6A9 SMAGP SMG9 SMTN SMURF2 SOCS2 SORBS3 SPARC SPHK1 SQOR SRGN SRP9 SRPX SS18 STC2 STK10 STT3A TAGLN
TBC1D2 TBC1D4 TCEA2 TEAD1 TGFB1I1 TGIF1 THBS1 TIMM50 TIMP3 TINAGL1 TLN1 TMOD3 TNFAIP1 TNFRSF10B TNIP1 TNS4 TOR4A TP53 TPM4 TRIB3 TRIM16 TSPAN1 TSPAN4 TSPAN5 TUFT1
UBE2M UPP1 VASP VEGFA VEGFB VEGFC XBP1 XDH YKT6 ZBED2 ZFP36L2 ZYX
